Gene set: CPC019 HCC515 6H-BRD-K05197617-10.0
Species: Homo sapiens
Database: Enrichr library LINCS L1000 Chem Pert
Set type: genes differentially expressed after treatment with a drug or compound
Resource: https://clue.io/

Up-regulated or higher (47):
- RELB (RELB proto-oncogene, NF-kB subunit)
- OR10J1 (olfactory receptor family 10 subfamily J member 1)
- CCDC30 (coiled-coil domain containing 30)
- ATP5MJ (ATP synthase membrane subunit j)
- ADCK2 (aarF domain containing kinase 2)
- GGCX (gamma-glutamyl carboxylase)
- CXCR5 (C-X-C motif chemokine receptor 5)
- HFE (homeostatic iron regulator)
- TBC1D1 (TBC1 domain family member 1)
- PGAM1 (phosphoglycerate mutase 1)
- MAP2K2 (mitogen-activated protein kinase kinase 2)
- FTSJ1 (FtsJ RNA 2'-O-methyltransferase 1)
- DOCK6 (dedicator of cytokinesis 6)
- CEP76 (centrosomal protein 76)
- AKR1A1 (aldo-keto reductase family 1 member A1)
- AKIRIN2-AS1
- ARHGEF3 (Rho guanine nucleotide exchange factor 3)
- CDK10 (cyclin dependent kinase 10)
- CFAP68 (cilia and flagella associated protein 68)
- DKFZP434A062 (uncharacterized LOC26102)
- GCLC (glutamate-cysteine ligase catalytic subunit)
- PTPRO (protein tyrosine phosphatase receptor type O)
- ARIH1 (ariadne RBR E3 ubiquitin protein ligase 1)
- ATP6V0A2 (ATPase H+ transporting V0 subunit a2)
- COPS7B (COP9 signalosome subunit 7B)
- TDRD3 (tudor domain containing 3)
- NALF2 (NALCN channel auxiliary factor 2)
- MAN2B1 (mannosidase alpha class 2B member 1)
- NBR1 (NBR1 autophagy cargo receptor)
- TMEM109 (transmembrane protein 109)
- ITGA4 (integrin subunit alpha 4)
- TCP11L1 (t-complex 11 like 1)
- DECR2 (2,4-dienoyl-CoA reductase 2)
- ASS1 (argininosuccinate synthase 1)
- MLEC (malectin)
- MEIS3P1 (Meis homeobox 3 pseudogene 1)
- GNB5 (G protein subunit beta 5)
- NOS3 (nitric oxide synthase 3)
- TJAP1 (tight junction associated protein 1)
- FAM149B1 (family with sequence similarity 149 member B1)
- NCR3 (natural cytotoxicity triggering receptor 3)
- CAPN10 (calpain 10)
- MTMR7 (myotubularin related protein 7)
- GJD2 (gap junction protein delta 2)
- MT1G (metallothionein 1G)
- CAPN1 (calpain 1)
- HLF (HLF transcription factor, PAR bZIP family member)

Down-regulated or lower (53):
ITGB5, CCDC59, ZNF783, ZNHIT3, GPC4, ZNHIT2, ABCD1, ZNF821, AURKA, CSNK1G1, ZYX, CD7, ERAP1, EDRF1, BLK, CEP135, TRIM13, ZNF787, HAT1, ZNF91, ACTL8, AP2S1, EPB41L1, ACSBG1, DEPDC1,
ZSCAN12, CENPM, CYP2A7, ZNF79, CD8A, ARHGAP25, CGGBP1, ATXN7L1, BLCAP, ARHGDIA, C11orf71, AQP1, CCHCR1, NMT1, DSG2, EPHA3, BCL7A, CBX1, AGL, PRCP, RAB11FIP2, BABAM2, EPB41L2, ZNF862, ATG12,
CD86, ZNHIT6, BGN
